Striatum Protein Module pM9 (Magenta) PMID26900923
Homo sapiens, Enrichr library HDSigDB Human 2021

Study: PMID:26900923
Set type: gene signatures collected for Huntington's disease research
Resource: https://www.hdinhd.org/

Genes (162):
ACP1 ACTR1A ACYP2 ADD1 ADGRL1 AFDN AIFM2 AK1 AK2 ALYREF ANKHD1 ANKHD1-EIF4EBP3 ARAP1 ARHGEF4 ARMC6 ARPP19 ASB13 ATP6V1E1 BCKDHB BNIP3 CACNA1I CACNB4 CAVIN3 CD2BP2 CDH11
CDH7 CDK5R2 CLASP1 CLNS1A CMAS CNBP CNDP2 COA4 COMMD6 CRTC1 CSTB CSTF2T CTSC DBNL DGKD DNAJA3 DPH2 DPH6 DPY30 DUSP7 DYNC1I1 DYNLRB1 EIF3D EIF3H EIF4EBP2
EIF5A2 EP400 EPHB6 ERC1 ERC2 EXOSC5 EXOSC7 EXOSC8 FAM171B FCHSD2 FXN GCSH GMFB HERC3 HSPA14 HSPA2 HYPK INIP ISOC2 KATNIP KPTN LAMTOR2 LRRC1 LSM5 LSM7
MAK16 MAN2B1 MAOB MED22 MINK1 MON1A MRPL22 MRPL40 MRPS18C MRPS26 MSN MTFR1L NEGR1 NME1 NT5M NTM NUBPL NUDT19 NUF2 NUP133 OPCML PAFAH1B3 PAM16 PCP4L1 PHC2
PHOSPHO1 PKIB PNPLA7 POLR2H PPP1R37 PPP6R2 PRICKLE1 PRKAR2B PRPF19 PSMA2 PSMA7 PSMB2 PSMC3 PTBP2 PTK7 PTPRM PURA RAB5C RAD21 RAP2C RAPGEF6 RGS17 RNF25 RNF7 RNGTT
RNH1 RTN4R RUSC2 SCRN2 SERPINB9 SLC35F1 SLITRK4 SMG1 SNRPG SNRPGP15 SPTAN1 SRCIN1 SUB1 SYMPK TENM1 TESK1 TFCP2 TIMM10B TMEM178B TOM1L2 TPK1 TRA2A TRA2B TRAPPC2L TRIM36
TSEN34 TSNAX TSPAN13 UBA3 UBA5 UBE2G2 UNKL VAMP2 VPS37B VPS37C WARS1 YWHAZ
